# LJP006 MCF10A 24H-AZD-5438-1.11

Organism: Homo sapiens
Source: Enrichr library LINCS L1000 Chem Pert
Set type: genes differentially expressed after treatment with a drug or compound
Resource: https://clue.io/

Up-regulated or higher (75):
- AKR1B10 (aldo-keto reductase family 1 member B10)
- AKR1C3 (aldo-keto reductase family 1 member C3)
- ALDH3A1 (aldehyde dehydrogenase 3 family member A1)
- ALDH3B2 (aldehyde dehydrogenase 3 family member B2)
- ALDOC (aldolase, fructose-bisphosphate C)
- ARFIP2 (ARF interacting protein 2)
- ARL4C (ARF like GTPase 4C)
- BASP1 (brain abundant membrane attached signal protein 1)
- BDH1 (3-hydroxybutyrate dehydrogenase 1)
- BSCL2 (BSCL2 lipid droplet biogenesis associated, seipin)
- BTN3A2 (butyrophilin subfamily 3 member A2)
- CCNB1IP1 (cyclin B1 interacting protein 1)
- CD36 (CD36 molecule (CD36 blood group))
- CDH1 (cadherin 1)
- CILP (cartilage intermediate layer protein)
- CLU (clusterin)
- CXCL5 (C-X-C motif chemokine ligand 5)
- CYB561 (cytochrome b561)
- CYB5R1 (cytochrome b5 reductase 1)
- DPT (dermatopontin)
- EGFL6 (EGF like domain multiple 6)
- EXOSC4 (exosome component 4)
- FABP6 (fatty acid binding protein 6)
- FHIT (fragile histidine triad diadenosine triphosphatase)
- GABRP (gamma-aminobutyric acid type A receptor subunit pi)
- GASK1B (golgi associated kinase 1B)
- GFUS (GDP-L-fucose synthase)
- HOOK2 (hook microtubule tethering protein 2)
- IFI27 (interferon alpha inducible protein 27)
- IFNGR1 (interferon gamma receptor 1)
- KRT13 (keratin 13)
- LDHB (lactate dehydrogenase B)
- LGALS3BP (galectin 3 binding protein)
- LGALS4 (galectin 4)
- LRPPRC (leucine rich pentatricopeptide repeat containing)
- MBOAT7 (membrane bound acylglycerophosphatidylinositol O-acyltransferase MBOAT7)
- MFAP5 (microfibril associated protein 5)
- MMP7 (matrix metallopeptidase 7)
- MSLN (mesothelin)
- MUC16 (mucin 16, cell surface associated)
- MUC4 (mucin 4, cell surface associated)
- MXRA5 (matrix remodeling associated 5)
- MZB1 (marginal zone B and B1 cell specific protein)
- NEFL (neurofilament light chain)
- NIPSNAP1 (nipsnap homolog 1)
- P4HTM (prolyl 4-hydroxylase, transmembrane)
- PFKM (phosphofructokinase, muscle)
- PIK3C2B (phosphatidylinositol-4-phosphate 3-kinase catalytic subunit type 2 beta)
- PNMA8A (PNMA family member 8A)
- POU2AF1 (POU class 2 homeobox associating factor 1)
- PPIF (peptidylprolyl isomerase F)
- PRDX2 (peroxiredoxin 2)
- PRKCD (protein kinase C delta)
- PSMB8 (proteasome 20S subunit beta 8)
- PSMB9 (proteasome 20S subunit beta 9)
- PYCR1 (pyrroline-5-carboxylate reductase 1)
- RSL1D1 (ribosomal L1 domain containing 1)
- SCG2 (secretogranin II)
- SERPINA1 (serpin family A member 1)
- SLC39A6 (solute carrier family 39 member 6)
- SPAG4 (sperm associated antigen 4)
- STMN2 (stathmin 2)
- TAP1 (transporter 1, ATP binding cassette subfamily B member)
- TERF2 (telomeric repeat binding factor 2)
- TM9SF3 (transmembrane 9 superfamily member 3)
- TMEM45A (transmembrane protein 45A)
- TMEM97 (transmembrane protein 97)
- TPD52 (tumor protein D52)
- TPD52L1 (TPD52 like 1)
- TPPP3 (tubulin polymerization promoting protein family member 3)
- TRIM16 (tripartite motif containing 16)
- VCAN (versican)
- XIST (X inactive specific transcript)
- ZKSCAN1 (zinc finger with KRAB and SCAN domains 1)
- ZNF91 (zinc finger protein 91)

Down-regulated or lower (136):
- MAFF (MAF bZIP transcription factor F)
- CITED2 (Cbp/p300 interacting transactivator with ED-rich tail 2)
- G0S2 (G0/G1 switch 2)
- RBPMS (RNA binding protein, mRNA processing factor)
- AMIGO2 (adhesion molecule with Ig like domain 2)
- AOX1 (aldehyde oxidase 1)
- AKAP12 (A-kinase anchoring protein 12)
- DUSP6 (dual specificity phosphatase 6)
- IGFBP3 (insulin like growth factor binding protein 3)
- TPBG (trophoblast glycoprotein)
- SKP1 (S-phase kinase associated protein 1)
- QKI (QKI, KH domain containing RNA binding)
- DDX3Y (DEAD-box helicase 3 Y-linked)
- NDC80 (NDC80 kinetochore complex component)
- STMN1 (stathmin 1)
- CCND1 (cyclin D1)
- CCL4 (C-C motif chemokine ligand 4)
- ATF3 (activating transcription factor 3)
- CCNG2 (cyclin G2)
- SMAD3 (SMAD family member 3)
- RND3 (Rho family GTPase 3)
- GPR37 (G protein-coupled receptor 37)
- TOX (thymocyte selection associated high mobility group box)
- TGFBR3 (transforming growth factor beta receptor 3)
- HAT1 (histone acetyltransferase 1)
- RGS1 (regulator of G protein signaling 1)
- CHIT1 (chitinase 1)
- DOCK4 (dedicator of cytokinesis 4)
- CRIM1 (cysteine rich transmembrane BMP regulator 1)
- CHMP6 (charged multivesicular body protein 6)
- MAF (MAF bZIP transcription factor)
- CREM (cAMP responsive element modulator)
- RPS11 (ribosomal protein S11)
- TXNDC9 (thioredoxin domain containing 9)
- NUDT4 (nudix hydrolase 4)
- MYLK (myosin light chain kinase)
- DLC1 (DLC1 Rho GTPase activating protein)
- CAMK2N1 (calcium/calmodulin dependent protein kinase II inhibitor 1)
- GLUL (glutamate-ammonia ligase)
- DST (dystonin)
- HERC5 (HECT and RLD domain containing E3 ubiquitin protein ligase 5)
- ZFP36L1 (ZFP36 like 1 zinc finger CCCH-type)
- IGFBP5 (insulin like growth factor binding protein 5)
- JADE2 (jade family PHD finger 2)
- TMSB15A (thymosin beta 15A)
- RAB31 (RAB31, member RAS oncogene family)
- CHN2 (chimerin 2)
- FN1 (fibronectin 1)
- EIF5A (eukaryotic translation initiation factor 5A)
- TGFB1 (transforming growth factor beta 1)
- GATM (glycine amidinotransferase)
- EGR3 (early growth response 3)
- CTDSP2 (CTD small phosphatase 2)
- TNC (tenascin C)
- MSN (moesin)
- MCL1 (MCL1 apoptosis regulator, BCL2 family member)
- TBL1X (transducin beta like 1 X-linked)
- SLC25A24 (solute carrier family 25 member 24)
- AMOTL2 (angiomotin like 2)
- RPS27L (ribosomal protein S27 like)
- CDA (cytidine deaminase)
- THBS1 (thrombospondin 1)
- GADD45B (growth arrest and DNA damage inducible beta)
- MIR22HG (MIR22 host gene)
- TMEM50A (transmembrane protein 50A)
- CAV1 (caveolin 1)
- CCN2 (cellular communication network factor 2)
- PDGFA (platelet derived growth factor subunit A)
- EPAS1 (endothelial PAS domain protein 1)
- TFPI (tissue factor pathway inhibitor)
- EPB41L2 (erythrocyte membrane protein band 4.1 like 2)
- IL1B (interleukin 1 beta)
- ADRB2 (adrenoceptor beta 2)
- TMT1A (thiol methyltransferase 1A)
- DKK3 (dickkopf Wnt signaling pathway inhibitor 3)
- SGK1 (serum/glucocorticoid regulated kinase 1)
- JARID2 (jumonji and AT-rich interaction domain containing 2)
- BNIP3L (BCL2 interacting protein 3 like)
- ADM (adrenomedullin)
- GNG11 (G protein subunit gamma 11)
- FZD5 (frizzled class receptor 5)
- LAMP3 (lysosome associated membrane protein 3)
- RIN2 (Ras and Rab interactor 2)
- ALDH1A3 (aldehyde dehydrogenase 1 family member A3)
- SPP1 (secreted phosphoprotein 1)
- RASA1 (RAS p21 protein activator 1)
- SERPINE1 (serpin family E member 1)
- ETS1 (ETS proto-oncogene 1, transcription factor)
- WNT5A (Wnt family member 5A)
- EIF1AY (eukaryotic translation initiation factor 1A Y-linked)
- PTN (pleiotrophin)
- SOX4 (SRY-box transcription factor 4)
- EIF5 (eukaryotic translation initiation factor 5)
- KDM5D (lysine demethylase 5D)
- FST (follistatin)
- PLEKHA5 (pleckstrin homology domain containing A5)
- NEDD4 (NEDD4 E3 ubiquitin protein ligase)
- FLRT2 (fibronectin leucine rich transmembrane protein 2)
- COTL1 (coactosin like F-actin binding protein 1)
- CD83 (CD83 molecule)
- NR4A2 (nuclear receptor subfamily 4 group A member 2)
- DLGAP5 (DLG associated protein 5)
- CCN1 (cellular communication network factor 1)
- CDC42BPA (CDC42 binding protein kinase alpha)
- ITGA6 (integrin subunit alpha 6)
- TCF21 (transcription factor 21)
- ENPP1 (ectonucleotide pyrophosphatase/phosphodiesterase 1)
- SERPINE2 (serpin family E member 2)
- ASPM (assembly factor for spindle microtubules)
- CEACAM1 (CEA cell adhesion molecule 1)
- PLPP3 (phospholipid phosphatase 3)
- INHBA (inhibin subunit beta A)
- NRP1 (neuropilin 1)
- TRPS1 (transcriptional repressor GATA binding 1)
- MAN1C1 (mannosidase alpha class 1C member 1)
- FSTL1 (follistatin like 1)
- RGS2 (regulator of G protein signaling 2)
- MMP9 (matrix metallopeptidase 9)
- TFPI2 (tissue factor pathway inhibitor 2)
- KIF20A (kinesin family member 20A)
- FZD7 (frizzled class receptor 7)
- STOM (stomatin)
- EGR1 (early growth response 1)
- PTPN13 (protein tyrosine phosphatase non-receptor type 13)
- OSBPL3 (oxysterol binding protein like 3)
- C7 (complement C7)
- CCND2 (cyclin D2)
- IGF1R (insulin like growth factor 1 receptor)
- S100A10 (S100 calcium binding protein A10)
- EFEMP1 (EGF-like fibulin extracellular matrix protein 1)
- FOXF1 (forkhead box F1)
- GULP1 (GULP PTB domain containing engulfment adaptor 1)
- TGFBI (transforming growth factor beta induced)
- ETV1 (ETS variant transcription factor 1)
- TPM4 (tropomyosin 4)
- PXDN (peroxidasin)
